Organism: Homo sapiens
Source: Harmonizome dataset Tahoe Therapeutics Tahoe 100M Perturbation Atlas
Set type: drug perturbation
Association: gene-drug perturbation associations by differential expression of gene following drug perturbation
Measurement: gene expression by RNA-seq

Increased expression (100):
SERPINA1, IGF2, SAMD4A, SVIL, SERPINE1, HIVEP2, PLOD2, TIMP1, GRB10, NDRG1, TNS1, IGFBP1, MT2A, SPTBN1, TRIO, PLCB1, ANKRD1, MYH9, CRIM1, DSPP, VEGFA, VMP1, SMAD3, FAT1, CHST15,
ERO1A, SLC2A3, NEDD4L, NUP58, ASAP2, DHRS2, FLNB, DTNA, RUNX1, DST, AFDN, FHIP1A, SEPTIN9, MACF1, MYO1B, KLF6, CMIP, ABTB2, FMNL2, KIF1B, FAM107B, ENAH, ESYT2, LPP, KIAA1217,
PTPRN2, STC2, ASAP1, GALNT2, DNAH17, HNRNPA1, PTTG1IP, SHB, UBR4, SMURF2, SYNE1, PRAG1, AFF1, FLNA, AGAP1, PCBP2, PAWR, FAM13A, IGF2BP2, KYNU, NAMPT, TBC1D8, LMCD1, ZMIZ1, FAM219A,
SLC41A2, PSME4, COL7A1, NPTN, NEDD9, RNF213, WDR1, DOCK4, ARRDC3, MYO5B, DIP2B, FRMD5, CAMK2D, RAI14, PPARD, RAB3B, P4HB, MSI2, FERMT2, PHLDB2, BCL2L1, HELZ, PITPNC1, LIMS1, CDC7

Decreased expression (100):
- GPC3 (glypican 3)
- HSP90B1 (heat shock protein 90 beta family member 1)
- APOB (apolipoprotein B)
- SERPINA3 (serpin family A member 3)
- TPT1 (tumor protein, translationally-controlled 1)
- RPS6 (ribosomal protein S6)
- ERRFI1 (ERBB receptor feedback inhibitor 1)
- AHSG (alpha 2-HS glycoprotein)
- SLC38A2 (solute carrier family 38 member 2)
- APOA2 (apolipoprotein A2)
- RPS24 (ribosomal protein S24)
- ACSL4 (acyl-CoA synthetase long chain family member 4)
- RPS8 (ribosomal protein S8)
- HSPD1 (heat shock protein family D (Hsp60) member 1)
- ATP1B1 (ATPase Na+/K+ transporting subunit beta 1)
- TM4SF1 (transmembrane 4 L six family member 1)
- PLIN2 (perilipin 2)
- RPL37A (ribosomal protein L37a)
- CP (ceruloplasmin)
- FBF1 (Fas binding factor 1)
- AKAP12 (A-kinase anchoring protein 12)
- RPS12 (ribosomal protein S12)
- EML4 (EMAP like 4)
- FNDC3B (fibronectin type III domain containing 3B)
- TRIM26 (tripartite motif containing 26)
- SCD (stearoyl-CoA desaturase)
- PEG3 (paternally expressed 3)
- A2M (alpha-2-macroglobulin)
- TMSB10 (thymosin beta 10)
- TFPI (tissue factor pathway inhibitor)
- EHBP1 (EH domain binding protein 1)
- RACK1 (receptor for activated C kinase 1)
- MBNL3 (muscleblind like splicing regulator 3)
- HSPA5 (heat shock protein family A (Hsp70) member 5)
- RPL34 (ribosomal protein L34)
- NPR2 (natriuretic peptide receptor 2)
- RPL31 (ribosomal protein L31)
- ENO1 (enolase 1)
- C3 (complement C3)
- RPS27A (ribosomal protein S27a)
- RPL35A (ribosomal protein L35a)
- RPL9 (ribosomal protein L9)
- RPLP0 (ribosomal protein lateral stalk subunit P0)
- MDM2 (MDM2 proto-oncogene)
- ELL2 (elongation factor for RNA polymerase II 2)
- HSP90AB1 (heat shock protein 90 alpha family class B member 1)
- ARL5A (ARF like GTPase 5A)
- AMBP (alpha-1-microglobulin/bikunin precursor)
- ITPR2 (inositol 1,4,5-trisphosphate receptor type 2)
- PTMA (prothymosin alpha)
- RPS19 (ribosomal protein S19)
- PTCHD4 (patched domain containing 4)
- GAPDH (glyceraldehyde-3-phosphate dehydrogenase)
- UBE2D2 (ubiquitin conjugating enzyme E2 D2)
- CPE (carboxypeptidase E)
- RPS17 (ribosomal protein S17)
- MARCKS (myristoylated alanine rich protein kinase C substrate)
- ARHGAP5 (Rho GTPase activating protein 5)
- RPL11 (ribosomal protein L11)
- GMDS (GDP-mannose 4,6-dehydratase)
- LYZ (lysozyme)
- MAML2 (mastermind like transcriptional coactivator 2)
- SLC6A14 (solute carrier family 6 member 14)
- TMEM123 (transmembrane protein 123)
- VPS54 (VPS54 subunit of GARP complex)
- NCOA7 (nuclear receptor coactivator 7)
- RPL26 (ribosomal protein L26)
- ACTG1 (actin gamma 1)
- RPLP2 (ribosomal protein lateral stalk subunit P2)
- RPL12 (ribosomal protein L12)
- NPM1 (nucleophosmin 1)
- RPS14 (ribosomal protein S14)
- SLC38A1 (solute carrier family 38 member 1)
- RPS13 (ribosomal protein S13)
- ZMYND8 (zinc finger MYND-type containing 8)
- ITIH2 (inter-alpha-trypsin inhibitor heavy chain 2)
- RPLP1 (ribosomal protein lateral stalk subunit P1)
- ISG15 (ISG15 ubiquitin like modifier)
- ROBO1 (roundabout guidance receptor 1)
- MAP4K4 (mitogen-activated protein kinase kinase kinase kinase 4)
- CALD1 (caldesmon 1)
- RPS25 (ribosomal protein S25)
- PNRC1 (proline rich nuclear receptor coactivator 1)
- TPM4 (tropomyosin 4)
- ACSL3 (acyl-CoA synthetase long chain family member 3)
- TAS2R14 (taste 2 receptor member 14)
- APOE (apolipoprotein E)
- SNTB1 (syntrophin beta 1)
- ZBTB20 (zinc finger and BTB domain containing 20)
- RPL37 (ribosomal protein L37)
- RPS5 (ribosomal protein S5)
- EEF1B2 (eukaryotic translation elongation factor 1 beta 2)
- NPAS2 (neuronal PAS domain protein 2)
- NKD1 (NKD inhibitor of Wnt signaling pathway 1)
- MAN1A1 (mannosidase alpha class 1A member 1)
- SOX5 (SRY-box transcription factor 5)
- RPL4 (ribosomal protein L4)
- PRRC2C (proline rich coiled-coil 2C)
- RPS21 (ribosomal protein S21)
- TRMT11 (tRNA methyltransferase 11)

Set: Isocorydine_HepG2/C3A
Isocorydine perturbation in HepG2/C3A cell line (Tahoe Therapeutics)
